Gene set: LJP006 MDAMB231 24H-mitoxantrone-0.37
Species: Homo sapiens
Database: Enrichr library LINCS L1000 Chem Pert
Set type: genes differentially expressed after treatment with a drug or compound
Resource: https://clue.io/

Up-regulated or higher (77):
- S100A7 (S100 calcium binding protein A7)
- KLF4 (KLF transcription factor 4)
- COL5A2 (collagen type V alpha 2 chain)
- NAT1 (N-acetyltransferase 1)
- TMEM59 (transmembrane protein 59)
- EMX2 (empty spiracles homeobox 2)
- IL1RN (interleukin 1 receptor antagonist)
- WDR45 (WD repeat domain 45)
- EPHA3 (EPH receptor A3)
- KRT16 (keratin 16)
- BANK1 (B cell scaffold protein with ankyrin repeats 1)
- MAF (MAF bZIP transcription factor)
- KDSR (3-ketodihydrosphingosine reductase)
- TCL1A (TCL1 family AKT coactivator A)
- CTH (cystathionine gamma-lyase)
- FAS (Fas cell surface death receptor)
- ADGRG2 (adhesion G protein-coupled receptor G2)
- DLX2 (distal-less homeobox 2)
- GABARAPL1 (GABA type A receptor associated protein like 1)
- BRCA1 (BRCA1 DNA repair associated)
- PI3 (peptidase inhibitor 3)
- ATF5 (activating transcription factor 5)
- ASPN (asporin)
- CXADR (CXADR cell adhesion molecule)
- PERP (p53 apoptosis effector related to PMP22)
- KRT6A (keratin 6A)
- SEL1L3 (SEL1L family member 3)
- CCL18 (C-C motif chemokine ligand 18)
- ATF3 (activating transcription factor 3)
- SLC34A2 (solute carrier family 34 member 2)
- S100A8 (S100 calcium binding protein A8)
- ZNF331 (zinc finger protein 331)
- HES1 (hes family bHLH transcription factor 1)
- PPIF (peptidylprolyl isomerase F)
- LACTB2 (lactamase beta 2)
- JUND (JunD proto-oncogene, AP-1 transcription factor subunit)
- MAP9 (microtubule associated protein 9)
- RECQL (RecQ like helicase)
- MEA1 (male-enhanced antigen 1)
- CDKN1A (cyclin dependent kinase inhibitor 1A)
- MAGEA3 (MAGE family member A3)
- FUCA1 (alpha-L-fucosidase 1)
- PLA1A (phospholipase A1 member A)
- IFI6 (interferon alpha inducible protein 6)
- UBL5 (ubiquitin like 5)
- DEGS1 (delta 4-desaturase, sphingolipid 1)
- ID3 (inhibitor of DNA binding 3)
- DHFR (dihydrofolate reductase)
- SFN (stratifin)
- PSMC3IP (PSMC3 interacting protein)
- HERC5 (HECT and RLD domain containing E3 ubiquitin protein ligase 5)
- SPRR1B (small proline rich protein 1B)
- PDHX (pyruvate dehydrogenase complex component X)
- TBC1D31 (TBC1 domain family member 31)
- LGMN (legumain)
- AQP3 (aquaporin 3 (Gill blood group))
- DSP (desmoplakin)
- ASS1 (argininosuccinate synthase 1)
- SPRR2B (small proline rich protein 2B)
- IFITM1 (interferon induced transmembrane protein 1)
- RHOB (ras homolog family member B)
- MAGEA6 (MAGE family member A6)
- KRT14 (keratin 14)
- CD9 (CD9 molecule)
- THBS2 (thrombospondin 2)
- ETFB (electron transfer flavoprotein subunit beta)
- TMEM45A (transmembrane protein 45A)
- RNF167 (ring finger protein 167)
- MBD4 (methyl-CpG binding domain 4, DNA glycosylase)
- ISCA1 (iron-sulfur cluster assembly 1)
- MMP1 (matrix metallopeptidase 1)
- RCAN1 (regulator of calcineurin 1)
- GCHFR (GTP cyclohydrolase I feedback regulator)
- CLGN (calmegin)
- IGFBP3 (insulin like growth factor binding protein 3)
- GTPBP8 (GTP binding protein 8)
- ISG15 (ISG15 ubiquitin like modifier)

Down-regulated or lower (59):
ERMP1, TCN1, PHKB, AKR1B10, MAP3K5, PYCR1, FLNB, LAMB1, NES, CNN3, MYOF, ZEB1, MATN2, ZMIZ1, SLC29A1, EFEMP1, VSNL1, GLIPR1, CRTAP, CA2, SCD, AHNAK, TFF1, MGP, ASCC3,
AKR1C3, EPRS1, MECOM, TM9SF3, GPX2, RTN1, SERPINB1, FCGBP, HMGCS2, NTRK2, HBD, KCNN4, FUT8, WFDC1, SVIL, MYO10, LAPTM5, MLPH, DNMBP, GAL, ITGA6, TARP, JCHAIN, NME4, TMT1A,
ANXA3, RASA1, PLK1, GMDS, SFRP1, CENPF, FAM171A1, AZGP1, KIF20A
